Gene set: Daunorubicin-4 mg/kg in Saline-Rat-Heart-5d
Species: Rattus norvegicus
Database: Enrichr library DrugMatrix
Set type: genes differentially expressed in rat or human cells and tissues after a compound
Resource: https://ntp.niehs.nih.gov/drugmatrix/

Up-regulated or higher (310):
Cd36, Gfm1, Mki67, Fndc3b, Atp5mc1, Srsf5, Kcnk3, Marcks, Vdac3, Popdc2, Gdi2, Alox15, Trim28, Marcksl1, Postn, Ddi2, Cdc50a, Ankrd52, Timm13, Kcna2, Adora3, Manf, Pklr, Kcnt1, Hpcal1,
Mrfap1, Acsl1, Sdhd, Gnb1, Hmgb2, Pgam1, Cbfb, Sox18, Fitm2, Inha, Phlda3, Serpinh1, Calm2, Selenop, Pmp22, Bmpr2, Timp2, Tns1, Cltc, Copa, Ctbp1, Sirt5, Myo9b, Brd2, Tubb4b,
Xab2, Ybx3, Zeb1, Psma4, Rhoc, Rrp7a, Tuba1b, Lman1, Cnn3, Dennd5a, Ccdc80, Pcdh19, Coa5, Cdkn1a, Pacsin2, Uso1, Prkar2a, Dusp7, Rps19, Nnt, Pfkl, Hnrnpa1, Mrps16, Cryab, Phldb1,
Flna, Dst, Bsg, Jup, Zfp36l1, Dock9, Cggbp1, Rhot1, Atp2b1, Hmgn1, Etf1, Snw1, Nrep, Thada, Pgk1, Ehd4, Ccng1, Ube2b, Atp6v0b, Akap17a, Ccna2, Rgs5, Cpd, Akr1b1, Apln,
Txn1, Hacd2, C17h6orf62-ps1, Ltbp4, Nid2, Rtl8a, Scoc, Pola2, Acat1, Racgap1, Ube2l3, Wipf3, Hrg, Il2rg, Arl2bp, Perp, Ssr2, Nf1, Arf4, Ccnd2, Chst10, Lig1, Ppp1cb, Myh9, Hadh,
Isg20l1, Cd48, Col5a1, Ldha, Psma6, Tnni3, Rgs4, Eif3a, Tceal9, Ncln, Micos10, Glod5, Mrps5, Ppp2r1b, Faap24, Nptxr, Ahdc1, Med1, Atp5f1d, Calm3, Banf1, Plekha1, Slc6a8, Puf60, Scn4a,
Wscd1, P4ha1, Copg1, Hspa5, Ldhal1, Cdc42, Gspt1, Id1, Fhl2, C13h1orf115, Babam1, Ndufs7, Tardbp, Itga7, Loxl1, Mavs, Plxnd1, Strn4, Col6a1, Gsta3, Rock2, Ndufa10l1, Inpp5a, Dus1l, Col6a3,
Sdcbp, Tspan3, Acta1, Atp5po, Id3, Usp5, Il12a, Nlgn2, Anp32e, Hacd1, Rbbp7, Stmn1, Inhbe, P4hb, Hmga2, Sgcb, Suclg1, Canx, Tpm4, Mgat3, S100a4, Sptbn1, Eln, Sccpdh, Rps20,
Snx3, Tgm2, Cxxc5, Dab2ip, Egln3, Hectd1, Fkbp1a, Sorbs2, Bzw1, Mfap5, Itm2c, Sec11a, Stard7, Col2a1, Abcf1, Hibadh, Col4a1, Myadm, Ptpn11, Stat3, Tsc22d4, Lage3, Prph, Sub1, Eif5,
Vim, Shb, Cdkn2c, Tprg1l, Wdr1, Mgmt, Cavin3, Ucp2, Psma1, Ccdc47, C20h6orf136, Pecam1, Rac1, Ttc9, Nedd4, Pfdn1, Slc38a2, Got2, Stt3b, Tmpo, Adprhl1, Pecr, Atp5f1c, Clu, Prkar1a,
Dnajc9, Cfl1, Ddx24, Pdia3, Dot1l, Ddx6, Sertad2, Dlat, Rnf10, Psmd4, Cavin1, Gja1, Acta2, Mef2a, Hcfc1r1, S100a16, Gda, Ets1, Cdh13, Csrp1, Rarres2, Adam10, Sec22b, Casq2, Arf5,
Raly, Gnao1, Kifc1, Tagln2, Fhl1, Kmt5c, Hip1, Tacr1, Nop58, Tnfsf12, Dars1, Cox8b, Hsbp1, Cstb, Col5a3, Adam15, Mxd4, Ptp4a3, Kmt5a, Qki, Dyrk2, Kmt2b, Pfkm, Cav1, Plpp3,
Hspb8, Prc1, Atp5f1a, Slc2a4, Tfg, Clic2, Son, Dapk1, Tcf4, Wipf1

Down-regulated or lower (290):
Acaa2, Acadl, Acads, Acadvl, Acox1, Acss2, Actn2, Acy1, Acyp1, Adamts1, Adi1, Afg3l2, Auh, Akr1c14, Akt1, Alas1, Aldh6a1, Alkbh3, Amfr, Ankrd10, Ap1s2, Ap2m1, Apoo, Araf, Arhgap21,
Arl1, Arl8b, Atp5mc3, Atp5mf, Babam2, Bag3, Bckdhb, Bola1, Bri3, Btg2, Bzw2, C1h19orf12, C1qbp, Ca14, Card19, Ccdc141, Ccl5, Cd63, Cd74, Cdv3l1, Cebpd, Chchd3, Churc1, Cidea, Cisd1,
Cisd3, Ckm, Cops4, Cops9, Coq3, Coq7, Cox17, Cox18, Cox5a, Cox6a2, Cox7b, Cpt1b, Crat, Crym, Cs, Csrp3, Ctsf, Cuta, Dcn, Dcxr, Decr1, Depp1, Dhrs7c, Dmac1, Dmrt2,
Dnpep, Dram2, Echdc2, Eef2, Egln1, Eif2b4, Eif3h, Ephx2, Etfb, Fabp4, Fahd2a, Fam111a, Fbxw5, Fh, Fitm1, Fmc1, Fos, Furin, G0s2, Git2, Glul, Golga7, Gpc1, Gpx3, Gstp1,
Hadhb, Hao2, Hhatl, Hopx, Hprt1, Hrc, Hspa8, Hspe1, Ibsp, Inpp5f, Irf7, Isca1, Itgb1bp2, Ivns1abp, Jade1, Jam2, Kgd4, Klc1, Lamp1, Lamtor2, Ldaf1, Ldhb, Lgals3bp, Lias, Lmcd1,
Lmod2, LOC120101643, Ltap1, Luc7l2, Lum, Lyrm1, Macrod1, Mat2b, Mdh1, Mdh2, Mfn2, Mlip, Mlycd, Mmp14, Mmp2, Mrpl15, Mrpl18, Mrpl28, Mrpl45, Mrps35, Mrps9, Mtarc2, Mybpc3, Myl3, Naxe,
Ncdn, Ndufa3, Ndufaf3, Ndufb7, Ndufb8, Ndufs2, Ndufs6, Ndufv2, Nedd4l, Nek7, Nit2, Nme2, Nomo1, Npm1, Nr0b2, Nsmaf, Nudt7, Oas1k, Obscn, Ola1, Optn, Paqr6, Pccb, Pck1, Pde4dip,
Pdk2, Pdk4, Pdlim3, Penk, Per1, Phb2, Phlda1, Phospho1, Pip4p2, Pitrm1, Plbd2, Pnpla2, Poglut3, Ppm1b, Ppp1r18, Ppp1r3c, Prp2, Prps1, Prr14, Psma5, Psmb3, Psmb7, Psmc2, Psmd2, Psme1,
Ptgr1, Pts, Pxmp2, Pyroxd2, Rack1, Rangrf, Rapgef5, Rbis, Rbm39, Rbpms, RGD1561181, RGD1564906, Rheb, Rnase4, Rnf7, Rpl10, Rpl23, Rpl32, Rpl6, Rps10, Rps15, Rps17, Rps3a, Rps6, Rrad,
RT1-Da, RT1-DMb, Rufy1, S100a9, Samm50, Sar1b, Sdhb, Sesn1, Sh3bgr, Slain2, Slc25a4, Slco2b1, Slpi, Smad5, Smap2, Sod1, Sod2, Sorbs1, Sparc, Sparcl1, Spop, Sulf2, Sult1a1, Sypl1, Taf4,
Tbca, Tcp11l2, Tfrc, Tgoln2, Timm17a, Tle5, Tmcc2, Tmem126a, Tmem38a, Tmem82, Tmod1, Tnni3k, Tob2, Top1, Tpd52l1, Tpt1, Trak2, Trim72, Tspan12, Tspan8, Ttc19, Txnip, Tyrobp, Uqcrc2, Uqcrh,
Urgcp, Urod, Use1, Usp14, Usp18, Vdac2, Vegfb, Wdr13, Wdr83os, Wsb2, Xirp1, Xpo7, Ybx1, Ywhag, Zfp36
